CPC017 A375 6H-tws119-10.0
Homo sapiens, Enrichr library LINCS L1000 Chem Pert

Set type: genes differentially expressed after treatment with a drug or compound
Resource: https://clue.io/

Up-regulated or higher (41):
AKAP13, ALDH18A1, AP1S1, APOE, ARFGEF1, BHMT2, BRD3OS, BTF3P11, C5, CCDC25, CDC14A, DCAF11, DGCR6L, DNAJC6, DPT, DSP, ELK4, GABBR1, GART, GPD2, GRK6, HNRNPL, HUS1, IGF1R, IGSF3,
IL22RA1, ITGB5, KATNA1, KIF22, MARS1, NFKBIE, NPRL3, NR2E3, PTGDR, PVR, SOS2, STX1A, TJP1, XK, YRDC, ZNF768

Down-regulated or lower (71):
- ACSBG1 (acyl-CoA synthetase bubblegum family member 1)
- ACTG1 (actin gamma 1)
- ADAMTS7 (ADAM metallopeptidase with thrombospondin type 1 motif 7)
- ADRA1A (adrenoceptor alpha 1A)
- AK2 (adenylate kinase 2)
- AKT1 (AKT serine/threonine kinase 1)
- ALX3 (ALX homeobox 3)
- AMACR (alpha-methylacyl-CoA racemase)
- AMDHD2 (amidohydrolase domain containing 2)
- ANGPTL2 (angiopoietin like 2)
- ANK2 (ankyrin 2)
- APPBP2 (amyloid beta precursor protein binding protein 2)
- ARHGAP28 (Rho GTPase activating protein 28)
- ASIC2 (acid sensing ion channel subunit 2)
- B3GNT3 (UDP-GlcNAc:betaGal beta-1,3-N-acetylglucosaminyltransferase 3)
- BET1 (Bet1 golgi vesicular membrane trafficking protein)
- BHLHE40 (basic helix-loop-helix family member e40)
- C11orf71 (chromosome 11 open reading frame 71)
- C2 (complement C2)
- CA4 (carbonic anhydrase 4)
- CALM1 (calmodulin 1)
- CAPN10 (calpain 10)
- CARMIL1 (capping protein regulator and myosin 1 linker 1)
- CCL19 (C-C motif chemokine ligand 19)
- CCL5 (C-C motif chemokine ligand 5)
- CCR9 (C-C motif chemokine receptor 9)
- CDC40 (cell division cycle 40)
- CDC42EP4 (CDC42 effector protein 4)
- CDKN2D (cyclin dependent kinase inhibitor 2D)
- CENPS (centromere protein S)
- CEP131 (centrosomal protein 131)
- CEP68 (centrosomal protein 68)
- CEP85 (centrosomal protein 85)
- CHD8 (chromodomain helicase DNA binding protein 8)
- CHMP1B (charged multivesicular body protein 1B)
- CLTB (clathrin light chain B)
- CLU (clusterin)
- CNPY2 (canopy FGF signaling regulator 2)
- CTBP2 (C-terminal binding protein 2)
- EHMT1 (euchromatic histone lysine methyltransferase 1)
- ENSA (endosulfine alpha)
- EPB41L2 (erythrocyte membrane protein band 4.1 like 2)
- EVL (Enah/Vasp-like)
- F11R (F11 receptor)
- FAM149B1 (family with sequence similarity 149 member B1)
- FDFT1 (farnesyl-diphosphate farnesyltransferase 1)
- FRMD8 (FERM domain containing 8)
- GCAT (glycine C-acetyltransferase)
- GNG5 (G protein subunit gamma 5)
- GPC1 (glypican 1)
- GYG2 (glycogenin 2)
- H2BC8 (H2B clustered histone 8)
- HCN2 (hyperpolarization activated cyclic nucleotide gated potassium and sodium channel 2)
- HDAC6 (histone deacetylase 6)
- HLA-DMA (major histocompatibility complex, class II, DM alpha)
- JPT2 (Jupiter microtubule associated homolog 2)
- KAT7 (lysine acetyltransferase 7)
- KHDRBS3 (KH RNA binding domain containing, signal transduction associated 3)
- KIF14 (kinesin family member 14)
- LINC01565 (long independently transcribed non-coding RNA 1565)
- MIA2 (MIA SH3 domain ER export factor 2)
- MTERF3 (mitochondrial transcription termination factor 3)
- PAX8 (paired box 8)
- PPIL2 (peptidylprolyl isomerase like 2)
- PRCP (prolylcarboxypeptidase)
- PRY (PTPN13 like Y-linked)
- PTPN1 (protein tyrosine phosphatase non-receptor type 1)
- SH3BP5 (SH3 domain binding protein 5)
- SLC35F6 (solute carrier family 35 member F6)
- TSPAN3 (tetraspanin 3)
- VIPAS39 (VPS33B interacting protein, apical-basolateral polarity regulator, spe-39 homolog)
